Silenced gene: METTL24
Species: Homo sapiens
Database: CM4AI KOLF21J CRISPRi Gene Perturbation Atlas, Harmonizome

Up-regulated genes (215):
GLIPR1L2 RAET1E ZFYVE21 OR10A5 SLC6A16 HSPB9 USP17L2 ARHGAP15 TDO2 BHLHA15 H2BC3 LRRTM2 PWWP2B TFAP2A GJB6 RGPD3 UPK1A MPO VWA3A SEC24B GALNT15 ZCCHC24 CABP4 SLC6A2 OR56B1
PTGS2 RGS8 ACER1 CCDC9B CST7 CFAP157 TMEM31 ADIRF HBM REN PCDH8 SMIM41 CPLX3 SCRT2 SPIN2B HHEX LRRC3C BSND TMEM176B GOLGA6C BSPH1 EVPLL TAS2R5 GPR151 KHDC4
CALCA TBPL2 FPR3 SKIC2 TRPV5 TSPOAP1 SLC5A8 SPRR2G CDH19 SP6 PRTFDC1 UNC45B GNL1 SAG MFAP4 SCIMP ELAVL4 GDF9 CA5A TCF21 ARMCX5-GPRASP2 CFHR4 ADH7 STC1 PFAS
TIE1 RCAN1 LOC102724877 FOXC2 INCA1 SLC2A7 MS4A7 UBOX5 USH1G KLHL5 GSTCD TGM7 CYP3A4 SHISA7 MYOD1 FCRLB SHOX2 CD83 EPX RNF2 CPN2 SLC26A4 LKAAEAR1 EPS15L1 CLEC18A
GTSF1 PHF24 NANOS3 MIA GOLGA8N H2BC1 C3orf22 TRADD PHACTR3 CNTF OTOP2 DKK1 DRG2 CXCL17 TSSK1B CCR8 ADARB2 LNPEP H2BW1 CLDN2 ERP27 SOST ATOH8 ZC3H11D FCF1
CETN3 ATP6V1D CHD8 SMIM17 SOX14 KCNE1 SPDEF ONECUT3 ADGRF5 TOPAZ1 PAX7 KISS1 APOBEC2 SPMIP9 ZNF182 SYNC TEKT5 CGB7 TRIM15 SYNDIG1 CYP2C9 RGS6 FAM3D FGD2 SHCBP1L
CYS1 GSTM5 CELA3B FOXA1 KLHL1 HBE1 SGO1 CHRNA1 KLHL41 NOX1 EPHA8 STAP1 EHD2 ASAH2 SLC25A31 ILF3 DNAJB8 THEMIS RBBP4 PCDHB11 PECAM1 TBC1D30 POF1B MUC5B TDRD9
MYMK ZC2HC1B ACACA HBD MPP3 CHN1 MAGEA12 PTCRA RNF148 SLC2A4RG TNR PRG4 ART1 TMEM171 OR5H2 LRRN4CL MYH7B CCDC78 DNAH8 C20orf202 JCHAIN SMIM36 TMIGD1 ABCC12 CCDC17
ZNF575 RIMBP3C GPRC5D AFM SPAM1 PLVAP ACE2 CAMP SLC22A9 NMBR COL17A1 KRT16 SPINK6 PCDHGA2 TUBA3D
